# MK-2206

Organism: Homo sapiens
Source: Enrichr library LINCS L1000 Chem Pert Consensus Sigs
Set type: genes differentially expressed after treatment with a drug or compound
Resource: https://maayanlab.cloud/sigcom-lincs/#/Download

Up-regulated or higher (249):
ADAMTS1, ETV4, LDOC1, TMPRSS3, IGFBP4, RFTN1, PANK3, SGK1, RTN2, ATP9A, DDAH1, NPIPA1, FDFT1, SPRY4, DOCK4, TSPAN4, MYC, SLC16A6, KLHL24, MMD, SLC38A2, ORAI3, MCUB, CCNG2, MTUS1,
NSDHL, NOP53, OSBPL8, AMOTL2, AHNAK, HMOX1, ERBB3, KLK10, CYP51A1, HMGCS1, KCNK1, CRYBG1, CTSA, F5, PTPRE, GREM1, SPRY1, HMGA1, CHIC2, PEG10, AGTR1, MNT, MTMR11, GNG12, LTBP2,
SCD, MGLL, IER3, EMP1, DPYSL2, THBS2, CDIPT, IRS1, IFI16, CCN2, WDTC1, CAMK2N1, APOD, RAPGEF5, GNG11, PIK3IP1, WDR45, DPYD, ELK3, PCMTD2, ITGB5, ARMCX1, DUSP4, MPDZ, FABP4,
ZNF217, SPOCK1, AKT3, MYB, PRKAR1A, CST1, TGFBR2, CYTH1, GPR137B, ADGRG6, AMDHD2, SLC20A1, FAP, SOX4, FOXO4, DRAM1, DHCR7, ARHGAP29, SWAP70, TGFBR3, KLF6, HMGA2, KLHL21, AMIGO2, FDPS,
RBPMS, MACF1, IGF2BP3, DUSP6, SERPINB2, SQSTM1, MAFB, AOX1, NPC1, TMEM97, TRIOBP, LSS, GPNMB, PDE2A, SREBF2, MVD, TRIB2, HSD17B11, PXDN, KBTBD2, TRIM8, PDGFRL, SLC7A8, LPIN1, TFF1,
FN1, PLAT, PILRB, PLSCR4, FADS2, SPRY2, CD55, CLEC2B, TFPI, DOCK9, ARHGEF7, OPN3, HBP1, KRT23, CNIH4, MBP, MMP7, SLC12A2, PHLDA1, ACAT2, PLAU, ARID4B, HOXC6, TPP1, ADH1B,
ZBTB18, GAS1, ERG28, SPON2, SQLE, SDCBP, SLC31A2, ZHX2, PLXNC1, RAB5B, MSMO1, IGF1R, ELOVL6, CCN1, F2R, CDK19, PNPLA3, SMURF2, CTSK, JUND, NAV2, RASA1, MLPH, FASN, GNE,
COL10A1, CEP170, DUSP5, TMEM50A, F2RL1, BNIP3L, TBC1D4, ALCAM, ALDH1A3, EPHA2, VAT1, SMAD3, PIP, SRPX, NKG7, SAMD4A, DHCR24, SLC35E2B, INHBA, ACSL3, BASP1, PLAAT3, NOTCH2NLA, IDI1, DCLK1,
CBR3, RPS4Y1, TUBA1A, CBLB, FOXN3, VPS4B, TM4SF1, RRAGC, IRS2, PIM1, HNMT, CALCOCO1, HMGCR, JADE2, ANKRD10, DEPP1, CREBL2, BIK, LDLR, INSIG1, AREG, HGSNAT, VEGFC, SC5D, RIN2,
GPX4, HSD17B7, CRIP1, EBP, MARCKSL1, TGIF1, SYNE2, KCTD3, DEGS1, TCF4, NT5E, SFXN3, WEE1, GNPDA1, TRIB1, ARL4C, KLHDC2, NPC2, FST, FADS1, JMJD1C, EPS8, CD9, FSTL1

Down-regulated or lower (240):
ABCG2, ABITRAM, ADCY7, AGT, AHCYL2, AK1, AKR1B10, AKR1C1, AKR1C2, AKR1C3, ALDH18A1, ALDH1A1, ALDOA, AOC1, APOO, AQP3, ARFIP2, ARL3, ASCL1, ASNS, ASS1, ATF3, ATP1B2, ATP5F1B, ATP5MC3,
BLVRB, BNIP3, BOP1, BSCL2, BTG3, CA2, CA9, CAPN6, CAPRIN1, CCDC86, CCNE1, CDC42, CDH1, CEP70, CHAC1, CHI3L2, CKB, COL1A2, COL21A1, COL3A1, COL4A5, COPS4, CPE, CRYAB, CSRP2,
CSTA, CXCL8, CYC1, CYCS, DDIT4, DHRS11, DIRAS3, DLD, DLK1, DNAJA2, DNAJB1, DNAJC7, DRC9, EAF2, EFHC2, EGFL6, EGLN3, EIF2S2, ELAVL1, EPHX1, FABP7, FAH, FAM107A, FAM162A, FASTKD1,
FGFR3, FKBP14, FLAD1, FOLR1, FRZB, GBP1, GFAP, GJA1, GPC3, GPI, GPM6B, GRIA2, HBB, HBD, HDDC2, HIBCH, HIGD1A, HILPDA, HLA-DQA1, HLTF, HMBS, HMGCS2, HSDL2, HSP90B1, HSPA4L,
HSPA5, HSPB1, HSPB8, HSPD1, HYOU1, ID1, ID3, IDE, IDH2, IDH3A, IDO1, IFRD1, ITM2A, ITM2C, KLF10, KRT10, KRT13, KRT16, KRT17, LAMP3, LAPTM4B, LGALS3BP, LIMCH1, LRRC59, LRRN3,
LTBP1, LTF, LYN, MAGEA3, MAGEA6, MAP2K6, MAPK10, MATN2, ME2, MECOM, MLF1, MLLT11, MMP12, MRPL42, MSX1, MYCBP, NDUFA10, NDUFB5, NEBL, NEFH, NFATC3, NFIL3, NHERF1, NLGN4X, NLRP2,
ODC1, P3H2, P4HA2, PADI2, PAICS, PARL, PARM1, PCDH17, PDIA3, PDSS1, PER2, PEX3, PFKP, PFN2, PIK3R3, PIP5K1B, PIR, PITRM1, PITX1, PLAAT1, PLOD1, PLOD2, PMP2, PNO1, POLE3,
PPME1, PPP1R3C, PRAME, PRDX2, PRMT1, PRPS1, PSAT1, PSMA1, PSMA4, PSMD12, PSMD14, PSMF1, PTP4A1, RAD23A, RBP1, RCAN1, RPL26L1, S100A2, S100A7, S100A8, S100A9, S100B, S100P, SCG2, SCRG1,
SCYL2, SDF2L1, SELENBP1, SERP1, SERPINA1, SERPINA3, SERPINH1, SH3BGR, SLC2A1, SLC2A5, SLC4A4, SLC7A5, SLPI, SORD, SPP1, SRP72, SRPRB, SSX1, STXBP6, SUCLG1, TCP1, TENT5A, TFRC, TMEM45A, TMEM47,
TMX2, TNNC1, TPD52L1, TREM1, TRIM36, TSPAN13, TSPAN7, TUBG1, U2AF1, UCP2, UQCRC2, WDR41, YME1L1, ZC3H15, ZNF274
